Gene set: Pik3ca knockdown mouse GSE46869 sample 2052
Species: Mus musculus
Database: Enrichr library Gene Perturbations from GEO
Study: GSE46869
Set type: genes differentially expressed after knockdown, knockout, mutation or overexpression of the named gene
Resource: http://www.ncbi.nlm.nih.gov/geo/

Up-regulated or higher (319):
2410006H16Rik, 5830408B19Rik, Abcb1a, Abcb1b, Abcc4, Acadm, Actg1, Adam9, Adnp, Agrn, Ahcyl1, Ahr, Akr1c12, Akr1c13, Ank, Anxa4, Apex1, Arap3, Areg, Arhgef5, Asah1, Asns, Atp6v1f, Avil, AW112010,
B4galt6, Basp1, Bicc1, Calm1, Calml4, Camk2n1, Cat, Cav1, Cavin2, Ccng2, Cd14, Cd2ap, Cdh17, Cdk9, Cdkn2a, Cdkn2b, Cebpb, Celf2, Cept1, Chp1, Clca1, Cldn2, Clic1, Clic6, Cmas,
Cnbp, Col18a1, Cotl1, Cpne1, Cth, Ctse, Cyb5a, Cyp2s1, D030029J20Rik, Depdc7, Dram2, Dstn, Dusp6, Dync1i2, Eif4a1, Eif5, Emg1, Epha2, Ezh2, F3, Fabp5, Fam111a, Fat1, Fau, Fbln2,
Fdps, Fez2, Fkbp1a, Fmnl2, Foxa1, Fscn1, Gadd45a, Gars1, Ghr, Gipc2, Glyr1, Gm10269, Gm12481, Gm13363, Gm14288, Gm14419, Gm16374, GM19558, GM20253, GM3601, Gm8225, Gnai2, Gng12, Golm1, Gpm6b,
Gprc5a, Gpx1, Grcc10, Gsta1, Gsta4, Gstm1, Gsto1, H2-T11-ps, H6pd, Hcfc1r1, Hhex, Hk2, Hmga1b, Hmga2, Hmgcll1, Hnf4a, Hnrnpf, Hprt1, Hsd17b12, Hspd1, Id2, Idh1, Idi1, Ier3, Ifngr1,
Igf2bp2, Igfbp7, Igsf5, Il33, Itga6, Itgav, Itih2, Jag1, Jpt1, Kbtbd2, Klra18, Krt23, Krt8, Krtcap3, Lad1, Lcor, Lgals2, Lgals3bp, Lgals4, Lgals9, LHFP, Limd2, Llgl1, Llph, LOC100504348,
LOC630855, Lpar6, Lratd1, Lsm3, Ly6a, M6pr, Mapk3, Marcks, Mex3d, Mgst1, Mmadhc, Mmp13, Mrc1, Mrpl24, Msln, Mtap, Mtpn, Muc1, Myo5c, Myrf, Nanp, Nckap1, Nedd4, Nfe2l2, Nfkbiz,
Nherf1, Nid1, Nop56, Npc2, Npdc1, Onecut2, Pabpn1, Paip2, Palmd, Pam16, Paox, Pcbp1, Pgrmc1, Phldb2, Pigp, Pla2g4a, Plac8, Plaur, Pls1, Plscr1, Plscr2, Porcn, Ppdpf, Ppip5k2, Prdx5,
Pkd2, Prl, Prxl2a, Psma7, Psmb7, Psmd14, Psme1, Psme2, Pygb, Rab10, Rab5if, Rasgrp3, Rbms1, Rdm1, Rfk, Rilpl2, Rnd3, Rnf128, Rnf44, Rock2, Rpl10a, Rpl12, Rpl22l1, Rpl23a, Rpl27a,
Rpl28, Rpl31-ps12, Rpl35, Rpl36, Rpl36a, Rpl8, Rps11, Rps21, Rps24, Rps26, Rps4x, Rps5, Rps7, Rps8, Rras2, Scara3, Scel, Sdc1, Sdc4, Sdcbp, Sdcbp2, Selenoh, Selenop, Sema3e, Serpinb6a,
Serpinh1, Set, Sim2, Sinhcaf, Slc12a2, Slc25a24, Slc39a4, Snhg12, Snrnp27, Snx6, Snx7, Sp3, Spint2, Sppl2a, Spry2, Sptan1, Sptssa, Srp14, Ssna1, Ssrp1, St3gal6, Stard10, Strn3, Swi5, Tceal9,
Me1, Tcim, Tes, Tgif1, Tgoln1, Tgoln2, Thbd, Tjp1, Tjp2, Tmem176a, Tmem176b, Tmem41a, Tmem87a, Tmem98, Tmsb4x, Tnfrsf22, Tnfrsf23, Tns3, Tns4, Tpd52, Tpi1, Trap1, Trf, Trp53inp1, Tspan15,
Tuft1, Txnip, Uba3, Ube2c, Ube2h, Ugt1a10, Ugt2b34, Uprt, Vat1, Vcam1, Vmp1, Wasl, Wsb1, Ybx3, Ythdf1, Zc3h11a, Zc3h15, Zfp36l1, Zfp931

Down-regulated or lower (281):
1200015M12Rik, 2310022B05Rik, 2700079J08Rik, 3930401B19Rik, A130040M12Rik, A430005L14Rik, Abce1, Acd, Aco2, Acot13, Acot7, Adh7, Aimp1, Aldh2, Alyreffm10, Amfr, Ankrd1, Anxa1, Anxa8, Ap1s1, Arhgdig, Arl2bp, Arpc1a, Asf1b, Atf5,
Atp1b3, Atp5me, Atp5mf, Atp5mj, Atp5mk, Atp5pb, Atp5pd, Atp6ap2, Atp6v0d1, Atraid, B2m, Banf1, BC094435, Bcap31, Bmi1, Bud31, Calm2, Calr, Cbfb, Ccn1, Cct2, Cct6a, Ccz1, Cd24a, Cd300lb,
Cdc16, Cfdp1, Chchd10, Chchd2, Clcn3, Col4a5, Commd3, Cope, Cox4i1, Cox5a, Cox5b, Cox6a1, Cox6b1, Cox7a2, Cox7a2l, Cox8a, Cpe, Cryz, Cs, Cstb, Ctbp1, Cyb5r3, Dad1, Dck, Dctn6,
Ddx21, Ddx39a, Degs1, Dek, Dnajb1, Dusp4, Dynlt1a, E430024C06RIK, Eea1, Eid1, Eif3a, Eif3b, Eif4ebp1, Ereg, Fam32a, Fbxl16, Fbxo8, Fis1, Fnta, Fth1, Gcnt3, Gcsh, Gm2710, Gm3150, Gm4076,
Gm5643, Gnb2, Golga7, Gpt2, Gsk3a, Gtf3a, Gyg1, Gzmd, Gzme, H1f0, H2ac23, Hacd1, Hadhb, Hbegf, Herpud1, Hexa, Hmgn2-ps1, Hnrnpa1, Hsbp1, Hsp90b1, Hspa5, Hspa8, Hsph1, Htra1, Hycc1,
Insm1, Bri3, Kdelr2, Klhl2, Krt7, Lamp1, Lamtor3, Leprotl1, Lgals1, Lgals3, LOC100045848, LOC100505062, Lsm4, Ltbp1, Magt1, Manf, Map1lc3b, Mcm5, Mcm7, Mcpt8, Mdh2, Mei4, Mettl9, Mfge8, Mpc1,
Pfn2, Mrfap1, Mt1, Mt2, Naca, Nae1, Naf1, Nars1, Ncapg2, Ndufa1, Ndufa7, Ndufb11, Ndufb5, Ndufb6, Ndufb9, Ndufv1, Nme2, Noazfp, Nob1, Nupr1, Nutf2, Odc1, Osgin1, Otud4, Oxct1,
P4hb, Paics, Paqr3, Pbk, Pcolce, Pdap1, Pdgfa, Pfdn6, Phf10, Phf5a, Phgdh, Phlpp1, Pik3ca, Plin2, Polr1d, Pomp, Ppm1g, Ppp1ca, Ppp1cb, Prdx3, Prdx4, Prkg2, Procr, Psat1, Psmc2,
Psph, Ran, Rbpj, Rheb, Rhoq, Rpl21, Rrm2, S100a4, Sar1b, Saraf, Scarb2, Scd1, Scoc, Sec11c, Sec24d, Sec61b, Sec61g, Selenok, Selenos, Serp1, Serpinb6b, Serpinb9, Spp1, Shcbp1, Sigirr,
Sin3b, Slc25a4, Slc25a5, Slc33a1, Slc3a2, Slc7a5, Smc4, Smim14, Smim19, Snhg1, Spcs2, Spcs3, Sprr1a, Sprtn, Sqstm1, Srp72, Ssr3, Supt4b, Syce2, Taf9-ps, Tars1, Tent4b, Thbs1, Tma7, Tmco1,
Tmed10, Tmed2, Tmed7, Tmem109, Tmem208, Tmem86a, Tmx1, Tomm20, Tpd52l1, Tpm4, Trim2, Trip6, Tspo, Ubl3, Uchl3, Ufsp2, Uqcrh, Uso1, Usp17la, Vcl, Vdac3, Vim, Vnn1, Vps35, Xbp1,
Xpnpep1, Yif1b, Zbtb18, Zfp326, Zfp955a, Znhit1
